Sulfisoxazole_SNU-423
Homo sapiens, Harmonizome dataset Tahoe Therapeutics Tahoe 100M Perturbation Atlas

Sulfisoxazole perturbation in SNU-423 cell line (Tahoe Therapeutics)

Set type: drug perturbation
Association: gene-drug perturbation associations by differential expression of gene following drug perturbation
Measurement: gene expression by RNA-seq

Increased expression (100):
GBE1, KCNMA1, MACF1, HSP90B1, EEF2, PLOD2, NAV2, HDAC9, PRELID2, SQSTM1, ERRFI1, IGFN1, NDRG1, SPTBN1, HIVEP2, B2M, EFNA5, BNIP3, MT2A, HSP90AB1, BACE2, DUSP10, ADM, RPS12, ASPH,
RND3, SEPTIN9, MAGI2, FMNL2, AGAP1, PDE4D, ARFGEF3, IRS2, FBXO32, APLP2, EEF1A1, STC1, SDK1, RPS6, PFKFB3, ZNF292, INTS6, TRIO, HILPDA, RUNX1, FNIP1, FBXL7, SIPA1L1, STC2, BASP1,
GOLGA4, MYH9, JARID2, ESYT2, ERO1A, RPL4, COL5A1, ABL2, DST, CALR, P4HA1, EPAS1, MLPH, EGFR, AMPD3, VAC14, RPS18, ZBTB38, PCLO, WWOX, DOCK5, MXI1, MYO10, PTPN14, PPP1R15A,
MCTP1, HLA-A, COL6A2, BCKDHB, PDE10A, CDH13, SMYD3, SOX9, PLIN2, DTNA, CRYBG3, HELZ, NEDD4L, FHIT, ZHX2, FRMPD4, GPC6, TNIK, ABTB2, PHF21A, DUSP5, GYS1, ENO1, AFF3, SLC2A3

Decreased expression (100):
FN1, VIM, DCBLD2, GAPDH, VCL, SOD2, EDIL3, SPARC, HIF1A, FRMD4A, PHLDB2, TPM4, GLIS3, ZFAND3, IGFBP3, RTN4, PGK1, TPT1, EXT1, THBS1, RAI14, BICC1, SCD, RPS24, PALLD,
ACTG1, ARPC2, MARCKS, WTAP, CTSD, ITGB1, PTPN12, NAMPT, TMSB10, CLIC4, ANXA2, IER3, POTEF, ACSL4, ARL6IP1, ZMYND8, P4HA2, NABP1, SBF2, PAPPA, EGR1, ATP13A3, PTMA, UBE2E2, EIF4G2,
TNIP1, PTPRK, SLC38A2, TFPI, COL1A1, MBNL1, UBC, ATRX, SRGN, TUBB, CAVIN1, TMEM123, CASK, GNB1, ACTN1, PNRC1, MKI67, KYNU, NPEPPS, IL1RAPL1, HDAC8, ITCH, MICAL2, HMGA1, KPNB1,
TXNRD1, IQGAP1, VDAC1, DENND5A, FTL, SERINC3, ASH1L, TKT, SMAD3, AKT3, NF1, OSMR, SFRP1, MSN, RPLP0, CALD1, ARID4B, CLMP, TNNC1, PARD3, GLIPR1, GNAS, NRP1, TRIP12, WASF2
